Organism: Homo sapiens
Source: Enrichr library LINCS L1000 Chem Pert
Set type: genes differentially expressed after treatment with a drug or compound
Resource: https://clue.io/

Up-regulated or higher (140):
ABCC3, ACSL3, AGR2, AKAP12, ALDH1A1, AMIGO2, APOD, ASXL2, ATP1B1, BHLHE40, BHLHE41, BIK, BNIP3L, BTG1, CCDC92, CCN2, CCNG2, CD55, CDKN1A, CEACAM6, CELF2, CTSA, CTSL, CYP51A1, DDIT4,
DHCR24, DPYSL2, DRAM1, DSP, DUSP1, DUSP3, DUSP4, DUSP5, ELOVL5, EMP3, ERBB2, ERBB3, FADS1, FDFT1, FHL2, FOXO3, FOXO4, GABARAPL1, GADD45A, GALNT7, GATA3, GDF15, GNB5, GNS, GSTA4,
H1-2, H2AC6, H2BC21, HMGCR, HMGCS1, HSPA2, IDS, IER5, IFITM1, IGF1R, IGFBP3, IQGAP1, IRF6, ITGB5, KLF4, KLHL24, KRT18, KRT6B, LAMA3, LAMC2, LCN2, LDLR, LGALS1, LSS, LYZ,
MAFF, MARCHF6, MICAL1, MKRN1, MLPH, MMP7, MSMO1, MTSS1, MVP, MYO6, NEU1, NKG7, NT5E, NUPR1, OAT, OPTN, PALLD, PAPSS2, PBXIP1, PHLDA2, PINK1, PIP, PLCB4, PLD3, PSAP,
QPCT, RAP1GAP, RNASE1, RND3, RUNX3, SAT1, SCARB1, SCD, SERPINE2, SGK1, SLC12A2, SOX9, SPINK2, SQLE, SQSTM1, SRGN, ST6GALNAC2, STAR, STOM, SYNGR3, TBC1D8, TCN1, TFAP2B, TFF1, TFPI,
TGM2, TPM2, TPP1, TSKU, TXNIP, UCHL1, UGCG, VAT1, VCL, VIM, XIST, YPEL5, ZBTB18, ZMAT3, ZNF589

Down-regulated or lower (125):
ADISSP APOA2 APOB ARHGDIA ASF1A ATAD2 AURKB BIRC5 BRCA1 BTG3 CA2 CCNA2 CCNB2 CCNE2 CCNF CDC20 CDC45 CDC6 CDCA3 CDK1 CDKN2C CDKN3 CENPA CHEK2 CHL1
COPS7A CRLF1 DCK DHFR DLGAP5 DMTF1 DSCC1 EED EFEMP1 EIF1AX EIF5 EMG1 EXO1 F3 FABP1 FABP5 FANCI FEN1 FGFR3 FOXM1 GHR GINS1 GINS2 GPM6B GRWD1
GTSE1 H2AX H4C3 HMGB1 HSD17B2 ID1 ID3 IGFBP5 ITGB1BP1 KIF18B LAGE3 LMNB1 LOX MAD2L1 MBP MCM10 MELK MRPL15 MT1M MTARC1 MYBL1 MYBL2 MYCBP NAT1 NCAPG
NCAPH NEIL3 NEK2 NFE2L2 OIP5 PAH PAICS PBK PCK1 PCLAF PDLIM1 PITX1 PLK1 PLP1 POP4 PRKACB PXMP2 RAD51AP1 RAD51C RCAN1 RCN2 RFC3 RNASEH2A RPA3 RPL10
RRM1 RRM2 SELENOW SERPINA1 SERPINA6 SERPINA7 SHCBP1 SLBP SMAD1 SNRPA1 SPC25 SPINK1 SRSF7 TACC3 TFPI2 TIMM10 TIMM9 TMPO TMSB15A TOP2A TPX2 UBE2N YWHAE ZDHHC6 ZWINT

Gene set: LJP007 MCF7 24H-AT7867-10
